# CPC006 SKLU1 6H-ct-200783-10.0

Organism: Homo sapiens
Source: Enrichr library LINCS L1000 Chem Pert
Set type: genes differentially expressed after treatment with a drug or compound
Resource: https://clue.io/

Up-regulated or higher (84):
- AMZ2 (archaelysin family metallopeptidase 2)
- AP2S1 (adaptor related protein complex 2 subunit sigma 1)
- APOE (apolipoprotein E)
- ASCL1 (achaete-scute family bHLH transcription factor 1)
- ATG13 (autophagy related 13)
- ATP6V1C1 (ATPase H+ transporting V1 subunit C1)
- BDH2 (3-hydroxybutyrate dehydrogenase 2)
- BLTP2 (bridge-like lipid transfer protein family member 2)
- BMAL1 (basic helix-loop-helix ARNT like 1)
- BSPRY (B-box and SPRY domain containing)
- CCHCR1 (coiled-coil alpha-helical rod protein 1)
- CDC42 (cell division cycle 42)
- CDK16 (cyclin dependent kinase 16)
- CGA (glycoprotein hormones, alpha polypeptide)
- CMAS (cytidine monophosphate N-acetylneuraminic acid synthetase)
- CNOT3 (CCR4-NOT transcription complex subunit 3)
- CNOT8 (CCR4-NOT transcription complex subunit 8)
- CREB3L1 (cAMP responsive element binding protein 3 like 1)
- CXXC1 (CXXC finger protein 1)
- DICER1 (dicer 1, ribonuclease III)
- DNAI2 (dynein axonemal intermediate chain 2)
- DTNB (dystrobrevin beta)
- EHD2 (EH domain containing 2)
- FAH (fumarylacetoacetate hydrolase)
- FRMPD1 (FERM and PDZ domain containing 1)
- GATA2 (GATA binding protein 2)
- GNAT1 (G protein subunit alpha transducin 1)
- GNG5 (G protein subunit gamma 5)
- GPATCH1 (G-patch domain containing 1)
- HBS1L (HBS1 like translational GTPase)
- HMOX1 (heme oxygenase 1)
- HOXB8 (homeobox B8)
- HSP90B1 (heat shock protein 90 beta family member 1)
- HUNK (hormonally up-regulated Neu-associated kinase)
- HUS1 (HUS1 checkpoint clamp component)
- IGFBP1 (insulin like growth factor binding protein 1)
- IGFBP2 (insulin like growth factor binding protein 2)
- IL22RA1 (interleukin 22 receptor subunit alpha 1)
- IRS4 (insulin receptor substrate 4)
- ITPR2 (inositol 1,4,5-trisphosphate receptor type 2)
- KIF5C (kinesin family member 5C)
- KIR2DS3 (killer cell immunoglobulin like receptor, two Ig domains and short cytoplasmic tail 3)
- KIRREL1 (kirre like nephrin family adhesion molecule 1)
- KLHL22 (kelch like family member 22)
- LGALS8 (galectin 8)
- LSM14A (LSM14A mRNA processing body assembly factor)
- MARS1 (methionyl-tRNA synthetase 1)
- MELK (maternal embryonic leucine zipper kinase)
- NFKBIE (NFKB inhibitor epsilon)
- NPAS1 (neuronal PAS domain protein 1)
- NPAS2 (neuronal PAS domain protein 2)
- NR0B1 (nuclear receptor subfamily 0 group B member 1)
- NR0B2 (nuclear receptor subfamily 0 group B member 2)
- NR3C1 (nuclear receptor subfamily 3 group C member 1)
- NREP (neuronal regeneration related protein)
- NRG1 (neuregulin 1)
- NRIP3 (nuclear receptor interacting protein 3)
- OAS1 (2'-5'-oligoadenylate synthetase 1)
- OGT (O-linked N-acetylglucosamine (GlcNAc) transferase)
- PDIA6 (protein disulfide isomerase family A member 6)
- PIH1D1 (PIH1 domain containing 1)
- PNMA2 (PNMA family member 2)
- PPP2R3B (protein phosphatase 2 regulatory subunit B''beta)
- PREPL (prolyl endopeptidase like)
- PTK2B (protein tyrosine kinase 2 beta)
- RELB (RELB proto-oncogene, NF-kB subunit)
- SYT1 (synaptotagmin 1)
- SYT11 (synaptotagmin 11)
- TAF6 (TATA-box binding protein associated factor 6)
- TCFL5 (transcription factor like 5)
- TDP2 (tyrosyl-DNA phosphodiesterase 2)
- TJAP1 (tight junction associated protein 1)
- TRAM2 (translocation associated membrane protein 2)
- VPS26C (VPS26 endosomal protein sorting factor C)
- WASHC3 (WASH complex subunit 3)
- XIST (X inactive specific transcript)
- XK (X-linked Kx blood group antigen, Kell and VPS13A binding protein)
- YRDC (yrdC N6-threonylcarbamoyltransferase domain containing)
- ZNF492 (zinc finger protein 492)
- ZNF586 (zinc finger protein 586)
- ZNF768 (zinc finger protein 768)
- ZSCAN18 (zinc finger and SCAN domain containing 18)
- ZSCAN2 (zinc finger and SCAN domain containing 2)
- ZSCAN32 (zinc finger and SCAN domain containing 32)

Down-regulated or lower (63):
ABHD6, APBB2, CASP6, HSPA1A, CTNNA1, DNAJC22, PRR5, BTBD1, ID2, HEMK1, TANC2, HESX1, ALG12, BAIAP3, INPP1, CTDSP1, CTSS, CLN8, SNHG20, ARPP19, ADAM20, GAB2, ATF2, ASMT, GPATCH8,
BLOC1S1, CDC42EP1, BET1, NCK2, GLP2R, CPNE6, EEF1D, FKBP1A, TNFRSF4, ATF7IP, DLK2, RPP38, GZMK, GET1, C1QL1, BNC2, GATA3, ALDH6A1, TALDO1, ATXN2L, ATP6V0E1, GABBR2, APOBEC3A, COL11A1, IDH1,
EEA1, PCLAF, AVIL, MUC1, APOBEC3B, ANAPC5, PPP2R5D, NNT, CD2AP, MAPKBP1, AURKA, MIF, CTSZ
